CPD001 PC3 24H-tiratricol, 3,3',5-triiodothyroacetic acid-10.0
Homo sapiens, Enrichr library LINCS L1000 Chem Pert

Set type: genes differentially expressed after treatment with a drug or compound
Resource: https://clue.io/

Up-regulated or higher (35):
ADCK2, ADK, AGXT, AMOT, ARHGAP28, ARHGAP32, ARHGAP33, BMP15, C6orf62, CCNF, CD6, CD7, CDKN1B, CHRDL1, CIB2, CLDN7, CRTC3, CRY2, CTTN, DDR1, DHRS12, DR1, FHL2, FKBP4, GAR1,
GH1, GNB5, GYS1, HBB, HNRNPUL2, IGFBP1, JADE2, LIG3, LMX1B, NUBP2

Down-regulated or lower (69):
ACAA2, ANXA2P1, ANXA2P2, ARID4B, ARPC2, ASPN, ATP6V0A1, BIN3, BIRC5, CAPG, CCL19, CCL5, CD163, CDK10, CDV3, CLU, CNOT4, COPZ1, CXCR5, CYLD, DCUN1D4, DNMT1, EHMT1, ELL, ENDOU,
EXOSC4, GRN, H2BC8, HK1, HSPG2, HTR5A, ID4, IPO7, IQCH, ITGA2B, JMJD7, KCNJ12, KCNMA1, LAMC3, LDAH, LOC100508797, MAP2K2, MAP2K3, MEIS3P1, MPZL1, MT1G, MTMR7, MVB12B, NBR1, NCR3,
PHKA1, PLEKHH3, PPFIBP2, PPIA, PPID, PPP1CA, SFRP1, SIGLEC8, SNHG32, SPICE1, SYNRG, TANK, TBC1D1, YME1L1, ZNF287, ZWILCH, ZWINT, ZXDB, ZXDC
